Organism: Homo sapiens
Source: CytoSig, expression response to cytokine treatment

Most responsive genes, best first:
Up: PEA15, LGALS1, THBS1, CSK, MED20, CYP27A1, ELK1, PLAGL2, RAB5C, TJAP1, UBE2E1, MRAS, DMXL2, DIAPH2, TNIP1, HIVEP2, KIF3B, SLC11A2, UNC119, TPMT, IFNAR1, IER5, FBXW7, SASH1, C2CD5, CYP1B1, BCKDK, SLC7A7, AZIN1, E2F4, ARMT1, HK1, NT5DC2, FUS, EIF4E2, GNS, PFN1, MFAP1, HDGF, GNB1, PSMB6, CD58, EMP3, SNN, ATP2C1, SHTN1, BID, VPS37C, ATP6AP1, TRAK1, FNBP1, SWAP70, B9D2, PDLIM5, ZSCAN16, KDELR2, SPAG7, KIF5B, CALR, PGK1, MAN2B1, CHST7, ANXA2, DAP, EHD1, SPCS3, PSAP, CTNNA1, CANX, RAB5A, HIC1, ADAM9, LYN, NRIP1, AAGAB, SLC4A1AP, HNRNPM, CD82, SQSTM1, PLTP, MIOS, HSPA5, IFNGR2, HDAC2, NAGK, SLC35B1, TOR1AIP2, FLOT1, ACSL1, ADA, SLC39A1, COX7A2, CDC42, CAPZA2, CKAP4, RB1, UBE2A, TBC1D8, AGO3, FBXO28, NANS, SIRPA, PTPN9, SH2B3, GPATCH2L, ANXA5, QPCT, CD44, BTG2, GABARAPL2, MUL1, SQLE, CD2BP2, TIMP1, TIPARP, FCER1G, DAPK1, NRAS, PKM, GRINA, NXF1, SH3GL1, TMEM208, TBC1D22A, RAB8B, SC5D, ACTR1A, MAP2K1, RRAS, RPS7, MOB1A, NFKBIA, EMD, SUMO3, USB1, PRDX1, SCD, RNF25, PIM2, P4HB, PLEKHM2, ANXA7, ZEB2, COX7B, ENO3, ATP1B3, NFKB2, ENO1, UBQLN4, MLH1, PSMD4, HIVEP1, SPRED2, ATP6V1F, FTH1, PTGER2, ARF4, PDLIM7, TMED1, TMF1, PSMA1, AP1B1, IVNS1ABP, ARFGEF2, RABL3, GRPEL1, ZNF701, HNRNPAB, LPXN, NXT1, PHB, ALDOC, MRPL52, PHLDA1, SEC23B, ATP6V1B2, UEVLD, TRAPPC3, TIMM17B, ZSCAN9, NCBP1, PLIN3, CSNK1A1, KIF1C, ASCC1, SNRPG, LDHA, ATP6V1C1, STX4, CYP20A1, GGA1, SSR2, SRF, MAPRE1, FEM1B, TMED9, NINJ2, HSF1, SMG9, SNUPN, TMEM165, MAPK7, FSCN1, FLNA, TDG, NAB1, PLXNC1, PDE6D, PLXNB2, LAMTOR3, CS, MAPKAPK2, VCP, TLN1, SCYL2, DDIT4, MKKS, A4GALT, ATOX1, ATP2A2, ADAM17, ZMIZ2, GNAI3, RPGR, CEP70, GNA12, TMEM127, ZBTB7A, SEC61B, SMG8, PDE12, GTF2F2, IKZF2, PHKG1, EIF4H, STT3A, KPNA1, UBAC1, B4GALT4, PPP6C, LYRM4, SEC61G, TMEM258, CMTM6, LGALS3, SLC20A1, AFTPH, DSE, PSD3, HTR2B, TCFL5, PSMC2, TMED5, IBTK, PKD2, HPS5, SYNCRIP, PTPN12, ACBD3, SNRPD1, CDC5L, TM9SF3, ARMCX3, SLC38A10, MSMO1, RAP2C, ARPC5, TBL2, ZFP36L1, CLN3, TNRC6B, SERP1, MAEA, CSTF2T, IER3, PPP1R10, TANK, CAPG, ARIH1, NECAP2, PTPRJ, RPGRIP1L, S100A10, KPNA2, WDR5B, GNE, MTHFD2
Down: IMPA2, MPPE1, SLBP, RNASET2, IGF2R, XPO6, MGST2, ACTN1, CARHSP1, TAF4, PECR, NUP214, XKR8, TMX4, USP7, SCAP, STX10, YIPF1, SELPLG, TNFRSF10B, PVR, PLEKHG3, CCDC6, STAT5B, THAP3, FIG4, CYBRD1, SCPEP1, C20orf27, C1S, AUH, TKT, RHOB, RNF114, AGTPBP1, GPSM2, PCSK5, DAPK2, DUSP22, B3GNTL1, SMCHD1, UBXN2B, CD46, NDRG3, CASP2, CDK5RAP3, CAMK2G, SNX27, TMLHE, ATP2B4, RFC2, CEP63, CELF2, ECHDC1, PHKA2, LRPAP1, FOXN3, ATP2A3, GALK1, PNPLA2, ZNF767P, ACYP2, YPEL1, CDK5R1, HSD17B11, FCGRT, HEXB, NAAA, RNPEPL1, BPTF, NOTCH1, RETSAT, HERC1, PELI2, AKT1, ARL6IP1, PGLS, NLRX1, TMEM43, DCTN3, CTDSP2, CETN2, ZNF254, MAP4K5, TIMP2, MIPEP, RABAC1, PAK3, NUSAP1, IRAK4, ARHGEF6, MSRB2, PSIP1, HEBP1, BTN3A1, BRD3, MAPK1, ITM2B, MED25, SPATA7, HSDL2, LPGAT1, SSH3, MPRIP, PAM, EXD2, KNTC1, WWC3, TUBA1A, IGF1R, NDST1, RFC5, RERE, VAMP1, KLHL24, DPYD, ROGDI, MTMR12, EPM2A, DUS2, LMAN2, MAN1B1, ZNF282, CRTAP, KLF13, TOB1, RALBP1, LPCAT4, RASSF7, ABCD3, PTPN18, STARD13, PHF3, ERICH1, MKRN2, MORC4, MANSC1, ECH1, CDK19, CCDC28A, CTCF, AKR1B1, NFRKB, PERP, NCOA4, SNTB2, BAZ2B, KAT8, PIGF, APPL2, TUBA4A, INTS3, PPOX, TOP3A, VPS28, CDKN1C, GDE1, ULK1, REEP5, ZFP36L2, ZRSR2, ZC2HC1A, TUFT1, FOXN2, S100PBP, ALDH3A2, AKR7A2, SSBP2, AKR7A3, MRPS18B, SIRT5, DHRS7, RHOT1, ZSCAN12, SUGP1, LETMD1, TK2, INSR, BHLHB9, HEBP2, PLEC, SRPK2, ASH2L, COG4, AHNAK, PGM1, BORCS6, IP6K1, SNRK, DGCR2, CNIH1, HSPBAP1, SLC35A1, UBE2B, BTN3A2, PSRC1, CRBN, SMYD2, AQP1, SOX4, RXRB, PXN, RCAN3, NGLY1, OPN3, RFC1, BRD8, N4BP2L1, WDR82, BCL7A, KATNB1, NARF, BBS1

Cytokine: LTA